Gene set: CPC006 CORL23 6H-BRD-K92317137-10.0
Species: Homo sapiens
Database: Enrichr library LINCS L1000 Chem Pert
Set type: genes differentially expressed after treatment with a drug or compound
Resource: https://clue.io/

Up-regulated or higher (87):
- HNF4G (hepatocyte nuclear factor 4 gamma)
- HSP90B1 (heat shock protein 90 beta family member 1)
- APPBP2 (amyloid beta precursor protein binding protein 2)
- CAB39 (calcium binding protein 39)
- IGFBP2 (insulin like growth factor binding protein 2)
- HEMK1 (HemK methyltransferase 1, mitochondrial release factors N(5)-glutamine)
- HLTF (helicase like transcription factor)
- CORO1A (coronin 1A)
- GRM1 (glutamate metabotropic receptor 1)
- SLC5A6 (solute carrier family 5 member 6)
- GOLGB1 (golgin B1)
- BPESC1 (blepharophimosis, epicanthus inversus and ptosis candidate 1)
- HSPH1 (heat shock protein family H (Hsp110) member 1)
- EZH2 (enhancer of zeste 2 polycomb repressive complex 2 subunit)
- COPZ2 (coat protein complex I subunit zeta 2)
- GTF2H3 (general transcription factor IIH subunit 3)
- NREP (neuronal regeneration related protein)
- DNAL4 (dynein axonemal light chain 4)
- FAIM (Fas apoptotic inhibitory molecule)
- CDC45 (cell division cycle 45)
- ZNF586 (zinc finger protein 586)
- AQP1 (aquaporin 1 (Colton blood group))
- ATG9A (autophagy related 9A)
- JPT2 (Jupiter microtubule associated homolog 2)
- HLA-C (major histocompatibility complex, class I, C)
- LAP3 (leucine aminopeptidase 3)
- HLF (HLF transcription factor, PAR bZIP family member)
- AVEN (apoptosis and caspase activation inhibitor)
- APOE (apolipoprotein E)
- GAPDH (glyceraldehyde-3-phosphate dehydrogenase)
- PRKAG2 (protein kinase AMP-activated non-catalytic subunit gamma 2)
- DICER1 (dicer 1, ribonuclease III)
- MELK (maternal embryonic leucine zipper kinase)
- GRN (granulin precursor)
- NKAPD1 (NKAP domain containing 1)
- SYNGR3 (synaptogyrin 3)
- REG1CP (regenerating family member 1 gamma, pseudogene)
- PSMB8 (proteasome 20S subunit beta 8)
- FBL (fibrillarin rRNA 2'-O-methyltransferase)
- ITGB3BP (integrin subunit beta 3 binding protein)
- APOO (apolipoprotein O)
- UBQLN2 (ubiquilin 2)
- HERC6 (HECT and RLD domain containing E3 ubiquitin protein ligase family member 6)
- NOTCH1 (notch receptor 1)
- KLHL21 (kelch like family member 21)
- KCNJ12 (potassium inwardly rectifying channel subfamily J member 12)
- SHTN1 (shootin 1)
- GOLGA1 (golgin A1)
- CAPN10 (calpain 10)
- EN1 (engrailed homeobox 1)
- MPIG6B (megakaryocyte and platelet inhibitory receptor G6b)
- ARID1A (AT-rich interaction domain 1A)
- CREB3L1 (cAMP responsive element binding protein 3 like 1)
- NTRK2 (neurotrophic receptor tyrosine kinase 2)
- CYLD (CYLD lysine 63 deubiquitinase)
- CIB2 (calcium and integrin binding family member 2)
- ARHGAP35 (Rho GTPase activating protein 35)
- ITGBL1 (integrin subunit beta like 1)
- CST8 (cystatin 8)
- OAT (ornithine aminotransferase)
- CD44 (CD44 molecule (IN blood group))
- ATOSB (atos homolog B)
- EDEM3 (ER degradation enhancing alpha-mannosidase like protein 3)
- ARHGAP33 (Rho GTPase activating protein 33)
- BAP1 (BRCA1 associated deubiquitinase 1)
- ATP11A (ATPase phospholipid transporting 11A)
- LOC644450
- URI1 (URI1 prefoldin like chaperone)
- TAF4 (TATA-box binding protein associated factor 4)
- RHOV (ras homolog family member V)
- CACNA1B (calcium voltage-gated channel subunit alpha1 B)
- PLCB3 (phospholipase C beta 3)
- ZC3H7B (zinc finger CCCH-type containing 7B)
- UTP14A (UTP14A small subunit processome component)
- IGFBP1 (insulin like growth factor binding protein 1)
- PLS1 (plastin 1)
- GHR (growth hormone receptor)
- FN1 (fibronectin 1)
- HEBP1 (heme binding protein 1)
- HADHA (hydroxyacyl-CoA dehydrogenase trifunctional multienzyme complex subunit alpha)
- BSPRY (B-box and SPRY domain containing)
- PTK2B (protein tyrosine kinase 2 beta)
- C11orf71 (chromosome 11 open reading frame 71)
- PRCP (prolylcarboxypeptidase)
- CATSPERG (catsper channel auxiliary subunit gamma)
- PHGDH (phosphoglycerate dehydrogenase)
- AURKA (aurora kinase A)

Down-regulated or lower (76):
- ACOT7 (acyl-CoA thioesterase 7)
- AICDA (activation induced cytidine deaminase)
- ALDH7A1 (aldehyde dehydrogenase 7 family member A1)
- ANAPC5 (anaphase promoting complex subunit 5)
- ANKRD2 (ankyrin repeat domain 2)
- APMAP (adipocyte plasma membrane associated protein)
- ARID5B (AT-rich interaction domain 5B)
- ATP2C1 (ATPase secretory pathway Ca2+ transporting 1)
- ATP6V1C1 (ATPase H+ transporting V1 subunit C1)
- ATP6V1D (ATPase H+ transporting V1 subunit D)
- BAD (BCL2 associated agonist of cell death)
- BCL6 (BCL6 transcription repressor)
- BHLHE40 (basic helix-loop-helix family member e40)
- CCND2 (cyclin D2)
- CD33 (CD33 molecule)
- CD7 (CD7 molecule)
- CDC14B (cell division cycle 14B)
- CNOT6 (CCR4-NOT transcription complex subunit 6)
- COPB2 (coat protein complex I subunit beta 2)
- COPS8 (COP9 signalosome subunit 8)
- CPNE6 (copine 6)
- CRIPT (CXXC repeat containing interactor of PDZ3 domain)
- DNAH9 (dynein axonemal heavy chain 9)
- DSP (desmoplakin)
- DTX2 (deltex E3 ubiquitin ligase 2)
- EAF2 (ELL associated factor 2)
- ELK4 (ETS transcription factor ELK4)
- ENPP1 (ectonucleotide pyrophosphatase/phosphodiesterase 1)
- FDFT1 (farnesyl-diphosphate farnesyltransferase 1)
- GNPDA1 (glucosamine-6-phosphate deaminase 1)
- GP2 (glycoprotein 2)
- GUF1 (GTP binding elongation factor GUF1)
- HLA-DRA (major histocompatibility complex, class II, DR alpha)
- JMJD6 (jumonji domain containing 6, arginine demethylase and lysine hydroxylase)
- KAZN (kazrin, periplakin interacting protein)
- LSM14A (LSM14A mRNA processing body assembly factor)
- MAP2K3 (mitogen-activated protein kinase kinase 3)
- MARS1 (methionyl-tRNA synthetase 1)
- MVB12B (multivesicular body subunit 12B)
- NALF2 (NALCN channel auxiliary factor 2)
- NRG1 (neuregulin 1)
- PLP1 (proteolipid protein 1)
- PLS3 (plastin 3)
- PLSCR4 (phospholipid scramblase 4)
- PLXDC1 (plexin domain containing 1)
- PLXNB1 (plexin B1)
- PODXL (podocalyxin like)
- POLR2J (RNA polymerase II subunit J)
- POLR3F (RNA polymerase III subunit F)
- POP4 (POP4 ribonuclease P/MRP subunit)
- PPP1R14B (protein phosphatase 1 regulatory inhibitor subunit 14B)
- PRX (periaxin)
- PSMG1 (proteasome assembly chaperone 1)
- RAC2 (Rac family small GTPase 2)
- RNASEH2A (ribonuclease H2 subunit A)
- SERPINB13 (serpin family B member 13)
- SLC22A1 (solute carrier family 22 member 1)
- SLC30A10 (solute carrier family 30 member 10)
- SLC38A6 (solute carrier family 38 member 6)
- SLC3A2 (solute carrier family 3 member 2)
- SNAPC3 (small nuclear RNA activating complex polypeptide 3)
- SOD2 (superoxide dismutase 2)
- SPINK2 (serine peptidase inhibitor Kazal type 2)
- SPN (sialophorin)
- SPPL2B (signal peptide peptidase like 2B)
- SRC (SRC proto-oncogene, non-receptor tyrosine kinase)
- SRGN (serglycin)
- SRPK3 (SRSF protein kinase 3)
- SSTR3 (somatostatin receptor 3)
- STAT5B (signal transducer and activator of transcription 5B)
- SUGCT (succinyl-CoA:glutarate-CoA transferase)
- TAX1BP1 (Tax1 binding protein 1)
- TMEM230 (transmembrane protein 230)
- TNFRSF25 (TNF receptor superfamily member 25)
- VCAN (versican)
- ZNF862 (zinc finger protein 862)
